Organism: Homo sapiens
Source: Enrichr library Sciplex Drug Perturbation Signatures 2025
Set type: genes differentially expressed after treatment with a drug or compound
Resource: https://jaspar.elixir.no/

Up-regulated or higher (500):
ABCA7, ABCC4, ABCF1, ACACA, ACD, ACIN1, ACLY, ACTR2, ACYP2, ADAMTS6, ADARB1, ADNP, AFMID, AHCYL2, ANAPC1, ANKRD10, ANKRD28, ANO10, APBB2, ARHGAP24, ARHGAP4, ARID1A, ASAP1, ATF7IP2, ATP11B,
ATP2B1, ATP9B, ATXN2, ATXN7L1, BANP, BCAS3, BICRAL, BLM, BLVRB, BMS1, BPTF, BRCA2, BRD4, BRIP1, BTBD9, BZW2, C2CD2, CAMK2G, CAMKMT, CAPZB, CBFA2T2, CCDC142, CCM2, CCNT1, CCNT2,
CCSER2, CCT2, CCT5, CCT7, CD58, CDIN1, CDKAL1, CDS2, CEP95, CHCHD3, CHD6, CHD8, CHD9, CHPT1, CIRSR, CLEC16A, CLIC4, CMC4, CMPK1, CNKSR3, CNTN5, COLGALT1, COPA, COPB2, CORO1C,
CPPED1, CRADD, CREB3L2, CRPPA, CSNK2A2, CTCF, CTNNA1, CUX1, DARS1, DCAF16, DCAF5, DCAF7, DDX46, DDX6, DGCR2, DHCR24, DIP2B, DLG5, DMTF1, DMWD, DNAH14, DNAJC2, DNAJC5, DNAJC9, DTD1,
DYNC1H1, DYNC2I1, DYNC2LI1, E2F3, EEF2, EHD1, EIF2B1, EIF2S1, EIF3B, EIF3I, EIF4B, ELP3, ENO1, EP300, EPB41, EPG5, EXOC4, EXOC6, EXOC7, EZH2, F8, FAF2, FAM133B, FAM13A, FAM174B,
FAM204A, FANCA, FANCL, FARS2, FBXL13, FDPS, FHIT, FLNA, FNBP4, FOXK2, FRMD4A, FUBP1, GAPDH, GATA1, GDI2, GEMIN5, GFPT1, GGNBP2, GNAI3, GNAQ, GNPDA1, GOLGA2, GOLIM4, GOLPH3, GON4L,
GPATCH2L, GPCPD1, GSTP1, H2AC6, H4C8, HACD3, HAUS2, HBG1, HBZ, HECTD4, HIBADH, HM13, HMG20A, HMGA1, HMGCS1, HP1BP3, HS3ST3B1, HSP90AB1, IARS2, IBTK, IDE, IFT88, IMMP2L, INTS14, INTS7,
INTS9, INVS, IP6K1, ITCH, ITGA5, KANSL1, KAT6A, KATNIP, KCTD13, KDM1A, KDM4C, KEAP1, KHSRP, KIAA0319L, KIF13B, KIF2A, KLHL27, KMT2E, KPNA4, KPNA6, KRT8, KYNU, LAMTOR1, LARP4, LARP4B,
LARS1, LCOR, LIMD1, LONP2, LPGAT1, LPXN, LRCH3, LRPPRC, LTBP1, MACROH2A1, MAML2, MAN1A1, MAP2K2, MAP4, MAP4K3, MAP7, MARCHF3, MARCHF7, MARK3, MBNL1, MCCC2, MCM3, MCM8, MCU, MED13,
MED15, MEF2C, MEIOB, METAP2, METTL16, METTL22, MGME1, MKI67, MLLT10, MOB3A, MON2, MPP2, MRPS16, MSH3, MTMR4, MTPAP, MTREX, MYLIP, MYO18B, MYO3B, MYO9B, N4BP2, NBR1, NCOA1, NDFIP1,
NDRG1, NDUFS6, NF1, NIPBL, NOL10, NPEPPS, NPRL3, NQO2, NRCAM, NSMCE2, NUCKS1, NUDC, NUDT4, NUP205, NUP88, NUSAP1, ODR4, OPN3, OSBP, OSBPL6, OSBPL9, P4HA1, PA2G4, PABPC1, PARD3B,
PARD6B, PARP1, PAXBP1, PCSK6, PDIA3, PFKFB3, PHAX, PHF14, PHLPP1, PIAS1, PIGM, PIKFYVE, PIP4K2A, PIR, PKNOX1, PLAGL2, PLEKHH2, POLA1, POLR1B, POLR3B, POM121, PPIL2, PPIL3, PPP3CC, PPP4R3B,
PRDM2, PRDX5, PRIM2, PRKCA, PRRC2C, PSMA5, PSMC6, PTGES2, PTGES3, PTPN4, PUM2, PXDN, RAB10, RAB11FIP1, RAB1A, RAB33B, RAB3GAP1, RABEP1, RARS1, RASSF3, RBL1, RBM39, RBM6, RBMX, RDX,
RELN, RFC2, RFX7, RHCE, RHPN2, RIOK3, RIPOR3, RLF, RNASE1, RNASE3, RNASEH1, RNF10, RNF115, RNF138, RNF149, RNF168, RNF216, RNF24, RNFT2, ROCK1, RPL37A, RPS11, RPS12, RPS14, RPS27A,
RPS3, RPTOR, RSL1D1, RSRP1, RTN2, SARS2, SBNO1, SCAF8, SCAP, SCCPDH, SCMH1, SEC16A, SEC22A, SEC31A, SEPTIN6, SERGEF, SERPINB9, SET, SETD5, SF3B3, SGMS1, SH2B1, SKA2, SKI, SLC16A1,
SLC19A1, SLC25A16, SLC25A37, SLC25A42, SLC2A3, SLC30A9, SLC35E2B, SLC35F5, SLC38A1, SLC40A1, SLC44A4, SLC7A5, SLC9A1, SLTM, SLX4IP, SMARCB1, SMARCC1, SORBS1, SPACA6, SPPL2A, SPPL2B, SQSTM1, SRGAP2, STAG2, STAT5B,
STEAP1B, STK17A, STX12, SUFU, SUGP1, SUMF1, SUPT6H, SUZ12, TAF11, TAMM41, TANK, TBC1D14, TBC1D5, TBCK, TBL1XR1, TCOF1, TDP1, TENT2, TERF1, TET3, TFB2M, THEM4, THRAP3, THSD4, TLK1,
TM2D1, TM9SF2, TM9SF3, TMEM108, TMEM116, TMEM165, TMEM181, TMSB10, TNFAIP8, TNIP1, TNKS2, TNRC6A, TOM1L2, TOP2A, TRA2A, TRAPPC10, TRIM24, TRIM33, TRIM41, TRIM5, TRIT1, TRMU, TSG101, TSLIG1, TTC3,
TUBD1, TUSC3, UBE2D3, UBE2E1, UBR3, UGGT1, UHMK1, UNK, URB1, USP15, USP3, USP34, USP54, VAPA, VARS1, VPS13B, VPS4A, VRK1, VRK2, VTI1A, VWA8, VWDE, WASF2, WDR26, WDR3,
WDR36, WDR45, WWOX, WWTR1, XPO1, XPO5, XPO6, XRCC5, XRRA1, YIF1B, YTHDF2, YWHAE, YY1, ZDHHC9, ZEB2, ZFAND3, ZFPM1, ZFPM2, ZNF124, ZNF207, ZNF217, ZNF248, ZNF385A, ZNF623, ZNF655

Down-regulated or lower (500):
NOL8 BBX SPTBN1 HIP1 F2RL3 CALU MAP4K4 SEC11A SCN9A XRN1 SLAIN2 OTULIN PRKCB NUP210 AFF1 AFF4 SCAF11 LMAN2L TOX4 RNF213 SLC25A13 PIGL PLBD2 FCHO2 DNM2
DST LRBA COP1 DYRK1A YES1 TULP4 FGF13 PARVB SPIRE1 PFDN1 TGOLN2 SUGP2 ELOVL6 DENND1A TTC7B PEX14 BSDC1 R3HDM1 GOLM2 ILRUN HEATR5B PCDH9 SCLT1 NPHP4 PNISR
UIMC1 CERT1 CHD4 HERC4 FBXW2 P2RX1 ELL2 NASP MYB TUBB ANKRD27 PPM1B APTX USP6NL FAF1 MAN2A1 NF2 SIPA1L1 POTEF RRM1 SLC25A1 MAP3K5 NRDC DCAF10 FANCM
GLMN ATG7 ASPM MAN1A2 PRMT3 TERF2IP PTPN12 RC3H2 ARHGAP6 SKIC3 CTR9 PHACTR2 DNAJA3 ABL1 PCSK7 DOCK9 STIP1 SUSD1 TMEM158 ELOVL5 SLC44A5 RBM19 NCOA3 NMU TMEM44
NCOA4 RAD9A VPS35L PGRMC2 RPS8 CNST BCL2L1 ABCC1 AP3B1 UBR2 ACTN4 HOOK3 AK1 MBTPS1 MUSK VEGFB EPS15 ERC1 SIL1 CAP1 CADM2 CXXC5 CENPP MMS22L TPP2
KIF4A RPL32 ABL2 CEP170 CHML MDN1 SUN1 PUS7 SMIM14 NECTIN2 TUBB6 FOXP1 BIRC6 HMMR PPM1G NT5C3A MPHOSPH9 MYO9A HSPG2 TAF3 DNAJC6 RORA NR6A1 KDM6A PRKCSH
PRKD2 GPC5 PLOD1 LMBR1 FTL MDM2 TFRC EXOC2 GLCCI1 LIN28B ADAMTS3 BSG DRC8 ADGRV1 ZNF106 KDM4B VPS13C HSPA5 MTHFD1L ST3GAL3 WWC2 DCP2 ERCC8 DTL STXBP3
CASP8AP2 PLCD1 TTC17 CDK17 MBOAT2 ARAP1 RTN4 DOCK8 CDCA8 TPR TGFBR3 CMIP RPL23A CALR SRRM2 CSTF3 MKLN1 SOS1 GNGT1 XRCC2 PLEKHM2 ROCK2 MDK ZNFX1 SRRM1
MYADM GNB1 SSBP2 RBM14-RBM4 TRAPPC8 HSPA4 SCYL2 LMLN PMEPA1 STRN3 TSC22D2 MTR ZNF254 PTBP3 WDR27 POFUT4 TNIK GNAS PDIA6 NDC1 ARL5A TTLL10 RPLP0 BCOR UBE2E3
SPRED1 NUP155 YWHAB STXBP5 CLPTM1 NUP214 NFAT5 INCENP SSR1 SFXN1 SLC71A2 UGCG RHBDD2 PPARD KIF14 TET1 CDR2 CRTC3 GSE1 KIFC3 GTF2F2 RAB27A GANAB FTH1 KTN1
ANXA4 PTPN2 ZNF195 SEL1L3 USP24 ZNF638 PTPN7 SINHCAF CEP152 CDCP1 GALNT5 CDCA2 USP48 CARD11 GTF2IRD1 MYDGF MYO19 VPS29 MINDY2 SLC6A6 IFT25 CDK8 IFNAR1 GAB2 DLGAP5
TLN1 CDK6 RYBP ATP5MC3 NCR3LG1 NHSL3 CEP128 ABHD2 CENPF DNAJC1 RABGAP1L RERE CNTNAP2 ZNF652 AKAP1 ALG5 RHAG UBR4 RTF1 SZRD1 AP2A1 HNRNPD ARHGAP15 FANCI ATP2A2
SND1 NAP1L1 LIMK1 ACTR3C CEP85 CCDC57 OGFOD1 PPM1H CCNL2 ASH2L CREM ARHGAP12 CCDC125 TPI1 AIG1 SIMC1 EEF2K CBX5 PHF3 PIK3CB ADD3 ATG14 GOLGA4 ZNF318 ALDH1A2
PLEKHA5 DLAT AGPAT3 NKTR GARRE1 DIAPH1 LUZP1 IARS1 DNA2 HADHB RPAP2 KCNAB2 SFPQ PLCL1 IGF2BP3 DTNBP1 THOC2 STRBP FLNB GMPR PARPBP DSTYK TFDP2 DIP2A MAP1B
ZCCHC7 DMXL2 BAZ2A CARS1 MAST2 FNDC3B VASP LBR HIC2 ELF4 SPG11 LCORL HELZ PDE3B AGO3 NBAS SLC25A21 RHOA TENM1 SMAP2 AGPS MAP3K20 ANTXR2 GLRX3 PPP1R9B
TCF12 UNC13D NOL3 KCTD20 COA1 SMAD3 KMT2C PLIN4 MIPOL1 MSN ELP4 RB1CC1 SIK3 BTF3L4 UVRAG HAUS8 ITSN2 FBXW11 DDX10 YDJC PRELID2 RESF1 RFWD3 SEMA3A HADHA
AMOTL1 ETV6 TTBK2 MED14 AKAP9 PMPCA TRIP12 AP3M1 CHKA LRRC41 FOXJ3 UBXN2A INTS8 ATAD2B TBX18 ZNF780B GATAD2B ZFR GART ASPH MARCHF6 SEPTIN7 MDM4 BUB1 MIA3
KHDRBS1 RAB3GAP2 SLC7A11 EXT1 TRPM7 RABEPK CPED1 LRRC8B NSRP1 HOMER1 RPL11 CLYBL ZNF326 CD53 XRCC4 ZMYND8 BAZ1B RHOC RSU1 CSE1L BLTP3A EGLN3 NFIA PTP4A2 STK11
TRIM27 UBE4A KBTBD2 ZDHHC20 COG5 BLTP3B WSB1 PSMD2 ENSA TIMP1 DFFA PHKB CHST11 MBD5 MAPK1 KMT2A RAPGEF2 USP8 EPRS1 KPNB1 RPL37 GBE1 CDC14A RPS2 EIF2S3
PPM1E SMYD3 SOX6 SLC39A9 ATAD5 MED12 MCAM GATAD2A RPS5 TMC6 ITFG1 UBXN4 CCT3 GGA3 HPCAL1 PPP1R10 DHDDS RNF111 CAPN15 KDM3B OXNAD1 ZDHHC14 ATP2B4 PPIB SHLD1

Set: K562 TMP195 1ΜM 24H
